Gene list: H2AC13
Species: Homo sapiens
Database: Harmonizome dataset CM4AI KOLF21J CRISPRi Gene Perturbation Atlas
Description: H2A clustered histone 13 (NCBI Entrez Gene Database, 8329)
Set type: gene perturbation
Association: gene-gene perturbation associations by differential expression of gene A following perturbation of gene B
Measurement: gene expression by RNA-seq

Increased expression (249):
CABP4, ADH1A, TLX2, TNFSF10, FAM221B, GUCY2D, C3orf22, MS4A18, TMEM217, KHDC3L, CLEC5A, TUBB1, DMRTC1B, PAX8, TMEM176A, UGT1A8, NCF1, TOMM20L, TM4SF20, RASA4B, TNFSF15, EPB42, CSTL1, KCNJ1, NEUROG3,
CCDC38, NPIPA7, SMCO3, NPR3, CD33, NEUROD2, ASCL2, POPDC2, PRCP, CHRDL2, GPR179, C17orf78, TMEM167B, CYP4A22, SPAG6, OR5V1, SPINK14, KRT77, DIO3, TAS2R13, GALR3, ASGR2, GYS2, RTP3, CHRNA10,
SLC38A11, IGFL3, CFAP97D2, TRPC7, DUSP8, OR2T8, XKR3, GRAP, TSPAN8, SLC22A8, SDR16C5, MS4A5, CCDC42, YIPF7, HAO2, IRAG2, H4C12, C20orf204, RHEX, H3-7, CATSPERZ, JAML, SMIM38, MYOCOS, ASDURF,
GRAMD2A, DYNAP, LTK, HAL, TAS2R5, ZNF593OS, TMEM212, TMPRSS11F, RNF17, RASL10A, TNFRSF13B, SPOCK2, SLC6A2, ZNF491, RAET1E, OASL, TUBA3E, PGA3, NPFF, PIWIL1, SLC9A3, SLC9A2, NPIPB9, MEOX1, AKR1D1,
DSG1, WNT11, MS4A4E, KCTD4, ABCG8, CLEC4F, HUS1B, TRIM55, SMR3B, RANBP3L, FIBIN, PCDHGA7, CCL17, VWA7, COMP, SPATA4, SLC52A1, ISLR, EREG, CH25H, OR56A3, EDN1, EFCAB9, SYNE3, FATE1,
GCOM1, MAP3K19, CYP26B1, SAMD7, UTS2R, CSF1R, RBBP8NL, NKX6-2, AZIN1, TSPAN19, SERPINB3, GJC2, BHLHA15, GOLGA8Q, DMRTB1, CD28, FAT2, KCNV1, OCM, ITGB6, ARL13A, SLC17A8, PDCD1LG2, VAV1, PRSS33,
GPR61, BCL2L15, GFI1B, VAX2, CLCNKA, BPIFC, C9orf50, STMND1, ACKR2, SLC7A4, CARNS1, LST1, GH2, MSLN, CYP2C19, IFNE, CLCA4, PIK3R6, CYP3A43, TSKS, SYTL3, LRRC31, KMO, ZP1, CPTP,
EPYC, MMEL1, SNTN, XCR1, PRSS55, HSPB7, GOLGA6L10, AZIN2, ADAMTS4, TCP11L2, GPR78, GDA, RAVER2, CABIN1, BID, ADRA1D, H2BC1, COL28A1, SDC4, PHYKPL, TANGO2, SLC48A1, ADM5, TMEM11, STXBP6,
ADARB2, SLC25A53, GADL1, CCNI2, ARHGEF3, CNNM3, ZC2HC1C, RPS12, CHCHD4, PRPF39, SLC25A6, TMEM177, CFL1, DHCR24, NCOA5, RNPS1, TMX3, RPS27A, CALCA, LMNB2, FRRS1L, NMB, KCNJ11, CYP27B1, MT1M,
KLHL35, SAP18, NOP14, TMEM97, TMEM165, ACSS2, ZNF574, EDC4, PDGFRA, CNKSR1, IKBIP, GPX1, TMEFF2, FAM120A, UFSP1, BANF1, LRRC17, GOLGA1, C22orf39, TXNDC5, FLACC1, TNKS, MRPL48, MARCHF5

Decreased expression (98):
- MS4A15 (membrane spanning 4-domains A15)
- QRICH2 (glutamine rich 2)
- HIRIP3 (HIRA interacting protein 3)
- FLI1 (Fli-1 proto-oncogene, ETS transcription factor)
- TAS2R30 (taste 2 receptor member 30)
- GPR87 (G protein-coupled receptor 87)
- B3GALT1 (beta-1,3-galactosyltransferase 1)
- MT1F (metallothionein 1F)
- RNF212B (ring finger protein 212B)
- TSBP1 (testis expressed basic protein 1)
- LCP2 (lymphocyte cytosolic protein 2)
- CACNA2D4 (calcium voltage-gated channel auxiliary subunit alpha2delta 4)
- GLRA1 (glycine receptor alpha 1)
- ADAM29 (ADAM metallopeptidase domain 29)
- GSG1 (germ cell associated 1)
- CMPK2 (cytidine/uridine monophosphate kinase 2)
- APOA1 (apolipoprotein A1)
- SCARA5 (scavenger receptor class A member 5)
- SLC5A1 (solute carrier family 5 member 1)
- ALPK2 (alpha kinase 2)
- PTGER2 (prostaglandin E receptor 2)
- CD68 (CD68 molecule)
- CHADL (chondroadherin like)
- KLLN (killin, p53 regulated DNA replication inhibitor)
- SPX (spexin hormone)
- HRH4 (histamine receptor H4)
- IL18R1 (interleukin 18 receptor 1)
- PCDHB4 (protocadherin beta 4)
- MAPK11 (mitogen-activated protein kinase 11)
- RUFY4 (RUN and FYVE domain containing 4)
- KRT86 (keratin 86)
- FMO3 (flavin containing dimethylaniline monoxygenase 3)
- SLCO2B1 (solute carrier organic anion transporter family member 2B1)
- H4C1 (H4 clustered histone 1)
- C1QTNF12 (C1q and TNF related 12)
- DMRT1 (doublesex and mab-3 related transcription factor 1)
- INCA1 (inhibitor of CDK, cyclin A1 interacting protein 1)
- SERTM2 (serine rich and transmembrane domain containing 2)
- RASGRP3 (RAS guanyl releasing protein 3)
- BAIAP3 (BAI1 associated protein 3)
- CYS1 (cystin 1)
- ZNF606 (zinc finger protein 606)
- NHLRC4 (NHL repeat containing 4)
- CSRNP1 (cysteine and serine rich nuclear protein 1)
- ZNF544 (zinc finger protein 544)
- MLLT3 (MLLT3 super elongation complex subunit)
- ADCK2 (aarF domain containing kinase 2)
- COX5A (cytochrome c oxidase subunit 5A)
- HTR1D (5-hydroxytryptamine receptor 1D)
- DPYD (dihydropyrimidine dehydrogenase)
- IDE (insulin degrading enzyme)
- CDC23 (cell division cycle 23)
- NNT (nicotinamide nucleotide transhydrogenase)
- RNF213 (ring finger protein 213)
- PTPN6 (protein tyrosine phosphatase non-receptor type 6)
- CEL (carboxyl ester lipase)
- SPDYE17 (speedy/RINGO cell cycle regulator family member E17)
- KHDC1 (KH domain containing 1)
- ETV1 (ETS variant transcription factor 1)
- CR1 (complement C3b/C4b receptor 1 (Knops blood group))
- F10 (coagulation factor X)
- ACSL6 (acyl-CoA synthetase long chain family member 6)
- FANCB (FA complementation group B)
- PRRG3 (proline rich and Gla domain 3)
- ZFP3 (ZFP3 zinc finger protein)
- SOX9 (SRY-box transcription factor 9)
- NME5 (NME/NM23 family member 5)
- OAZ3 (ornithine decarboxylase antizyme 3)
- ALG10 (ALG10 alpha-1,2-glucosyltransferase)
- SDC2 (syndecan 2)
- HSPH1 (heat shock protein family H (Hsp110) member 1)
- ARMCX1 (armadillo repeat containing X-linked 1)
- KIF4A (kinesin family member 4A)
- TAF6L (TATA-box binding protein associated factor 6 like)
- USO1 (USO1 vesicle transport factor)
- ZNG1E (Zn regulated GTPase metalloprotein activator 1E)
- P2RY11 (purinergic receptor P2Y11)
- BST1 (bone marrow stromal cell antigen 1)
- ZFP28 (ZFP28 zinc finger protein)
- PTX3 (pentraxin 3)
- AGAP4 (ArfGAP with GTPase domain, ankyrin repeat and PH domain 4)
- UBE2V2 (ubiquitin conjugating enzyme E2 V2)
- SIAH1 (siah E3 ubiquitin protein ligase 1)
- GABRA3 (gamma-aminobutyric acid type A receptor subunit alpha3)
- FAM111B (FAM111 trypsin like peptidase B)
- DNAJC11 (DnaJ heat shock protein family (Hsp40) member C11)
- ZNF628 (zinc finger protein 628)
- HS6ST3 (heparan sulfate 6-O-sulfotransferase 3)
- NRBF2 (nuclear receptor binding factor 2)
- CHST2 (carbohydrate sulfotransferase 2)
- PNMT (phenylethanolamine N-methyltransferase)
- GPATCH4 (G-patch domain containing 4 (gene/pseudogene))
- UBE2B (ubiquitin conjugating enzyme E2 B)
- TMEM131 (transmembrane protein 131)
- HARBI1 (harbinger transposase derived 1)
- ZRANB2 (zinc finger RANBP2-type containing 2)
- NFKBID (NFKB inhibitor delta)
- CHST8 (carbohydrate sulfotransferase 8)
